Organism: Mus musculus
Source: Enrichr library RNAseq Automatic GEO Signatures Mouse
Set type: genes differentially expressed between conditions of a GEO RNA-seq study

Up-regulated or higher (250):
2610005L07Rik, 4930523C07Rik, 5031439G07Rik, A530084C06RIK, Abcc3, Abcc4, Abcd2, Abcg5, Abcg8, AC168977.1, Acaa1b, Acad12, Acot1, Acot2, Acox1, Acsl4, Adam1a, Adamts15, Adcy6, Adgb, Adgrf1, Adgrg2, Adgrg3, Adrb3, Akr1b1,
Akr1b8, Aldoc, Amotl2, Apex1, Arhgap23, Arhgef9, Aspg, Atoh8, Atp10d, B4galt5, Bag2, Bex3, Bmp2, Bmp6, Btbd8, Btg2, Ca2, Cabp4, Capn6, Cav1, Cbr3, Ccl9, Ccnd1, Cd276, Cdc50b,
Cds2, Ces4a, Cfap126, Chdh, Chlsn, Chrna2, Cib3, Cntfr, Cox7a2l, Cpne2, Csad, Ctps2, Cyp4a10, Cyp4a14, Cyp4a31, Cyp4f16, Cyp51, D630045J12Rik, Dab1, Ddah1, Ddhd2, Decr2, Dgkz, Disp2, Dkk3,
Dmpk, Dpysl3, Dusp7, Dynll1, Eeig1, Egln3, Ehhadh, Emp2, Enc1, Enho, Epb41l1, Epb41l5, Epop, Eps8l1, Erdr1x, Exoc3l, Exoc3l4, F2r, Fabp5, Fam161a, Fam234b, Fbxo21, Fech, Fitm2, Fmn1,
Frmd6, Fstl1, G6pdx, Gadd45b, Gal3st1, Gapdhrt, Gipc1, Gm10036, Gm2163, Golm2, Gpat3, Gpc6, Gpcpd1, Gramd4, Grem2, Grhl1, Grk3, Gse1, Gsta1, Gsta2, Gstm1, Gstm2-ps1, Gstm3, Gstm4, Hamp,
Hamp2, Hjurp, Hmgb3, Hmgn1, Hmgn2, Hopx, Hsd17b11, Hsd17b7, Hspa2, Hunk, Id1, Id2, Id4, Idi1, Igfbp2, Il17rb, Jazf1, Kdm2b, Krt23, Krt79, Lca5, Lepr, Lipg, Lmntd2, Lpl,
Lsm7, Lss, Mapk11, Marveld2, Mdm4, Med12l, Meig1, Mmp15, Mpv17l, Nlrp12, Npdc1, Nqo1, Nrp1, Nrp2, Nudt18, Ocln, Odc1, Id3, P2ry1, Pabpc4, Palmd, Pctp, Pdlim1, Pdzk1ip1, Pdzrn3,
Peg3, Pex11a, Pfkfb3, Pir, Pisd, Pknox2, Plaat3, Plac9, Plaur, Plekha7, Pltp, Pmvk, Pom121, Pou6f1, Prmt2, Pstpip2, Ptp4a3, Rack1, Rarres1, Rhob, Rnf145, RP23-325D10.3, Rpl13-ps6, Rpl3, Rpl36a-ps2,
Rps16-ps2, Rufy4, Sall1, Scap, Scd2, Sec14l4, Sema3b, Septin5, Serinc2, Serpinb6b, Setd1b, Sgk1, Slc1a5, Slc35f2, Slc39a5, Slc48a1, Slc52a3, Smad6, Smad7, Smad9, Smoc2, Snhg11, Sort1, Srsf7, Srxn1,
St3gal5, Sugct, Tbc1d30, Me1, Tgfa, Thsd4, Tinagl1, Tlnrd1, Tmc7, Tmco6, Tmed5, Tmem120b, Tmem268, Tmem50b, Tmem62, Tpm1, Trib3, Trmt112-ps2, Trpm4, Txnip, Ucp2, Unc93a, Vtcn1, Zfp810, Zfta

Down-regulated or lower (250):
A4gnt, Aadac, Aars1, Aatk, Abca3, Abcd1, Acat3, Acnat2, Acot11, Acsm1, Adh4, Adk, Afm, Agt, Akr1c20, Akr1d1, Alas2, Aldh16a1, Aldh1b1, Aldh1l1, Aldob, Ambp, Amy1, Angptl3, Anks4b,
Apoa4, Apoc2, Apof, Apoh, Apol9b, Apon, Arsg, Asl, Ass1, Atp2b2, Atp8b4, BC024139, Bhmt, Bhmt1b, C130074G19Rik, C4b, C4bp, C6, C8a, C9, Ca14, Ca3, Calr, Cbs, Ccdc162,
Cdh18, Cept1, Ces1b, Ces1c, Ces3a, Cfb, Clpb, Clu, Col5a3, Cp, Cpq, Ctsb, Cyp17a1, Cyp1a2, Cyp2a12, Cyp2c29, Cyp2c37, Cyp2c38, Cyp2c40, Cyp2c50, Cyp2c53-ps, Cyp2c54, Cyp2c55, Cyp2c67, Cyp2c68,
Cyp2d10, Cyp2d26, Cyp2d40, Cyp3a11, Cyp7a1, Dct, Dhx9, Crp, Lbp, Enpep, Eprs1, Extl1, F10, F2, Fam110a, Fam25a, Fam8a1, Fgl1, Fh1, Fmo5, G0s2, Gabrb3, Gas2, Gas7, Gga2,
Ggact, Glyat, Gm10110, Gm14760, Gm7336, Gm7652, Gna14, Gnpda1, Gpc1, Gpc4, Gpr155, Gstk1, Gstm2, Gulo, H2-Q1, Habp2, Hagh, Hapln4, Hba-a1, Hbb-bs, Hbb-bt, Hc, Hcn3, Hcrtr2, Hectd2,
Homer2, Hp, Hpd, Hpx, Hsd11b1, Hsp90b1, Ifi27, Ifit1, Ifit3, Igf1, Igfals, Inhbc, Inhca, Isg15, Itih1, Itih4, Khk, Lamb3, Leap2, Lect2, Lhpp, Lhx6, Lifr, Lrtm1, Mars1,
Mbl1, Mbl2, Mmd2, mt-Nd4l, mt-Nd5, Mug2, Mup21, Mup3, Nat8, Nat8f1, Nat8f3, Nat8f5, Nat8f7, Nnmt, Nqo2, Hrg, Ntrk2, Oat, Ociad2, Omd, Orm2, Otc, Pecr, Pik3c2g, Pik3r1,
Pipox, Pklr, Pla1a, Plcxd1, Pon1, Pparg, Prlr, Prodh, Pter, Ptprk, Pygl, Pzp2, Qsox1, Rdh7, Rhbg, Rorc, RP23-74O12.8, Rsad2, Saa4, Sardh, Sdc1, Sdr9c7, Serpina12, Serpina3m, Serpina6,
Serpinb8, Serpinc1, Serpind1, Serpinf1, Shld2, Slc10a2, Slc11a2, Slc15a5, Slc17a1, Slc17a3, Slc17a4, Slc22a29, Slc22a7, Slc26a1, Slc27a5, Slc41a2, Slc46a3, Slc6a13, Slco1a1, Slco1a4, Slco2a1, Snca, Spc24, Stap1, Sult1a1,
Sult1b1, Sult1c2, Syt3, Tcea3, Tcim, Tfrc, Timd2, Tkfc, Tlr12, Tm6sf2, Tmem86b, Tmie, Tsc22d1, Ttc23, Uchl5, Ugt1a10, Ugt1a9, Uroc1, Vtn, Wfdc2, Xrcc6, Zap70, Zfc3h1, Zfp1002, Zfp993

Gene set: Genetic Dietary Iron Overload GSE86236 1
Study: GSE86236
